BRD-A25337146_-666_NPC_24.0_h_10.0_um
Homo sapiens, Harmonizome dataset LINCS L1000 CMAP Signatures of Differentially Expressed Genes for Small Molecules

Set type: small molecule perturbation
Association: gene-small molecule associations by differential expression of gene following small molecule perturbation
Measurement: gene expression by L1000 assay

Increased expression (75):
1060P11.3, ADAMDEC1, ASS1, BTG2, C3, CAMK2N1, CCL20, CD44, CD74, CD9, CHI3L1, CLEC5A, COL15A1, COL4A5, COL6A2, CTSK, CYP17A1, CYP27B1, DEFA4, EGLN3, EML3, EPHX1, EYA2, FASTKD5, FXYD5,
GAGE3, GCG, GNB5, GPNMB, GSDMB, GULP1, HLA-DQA1, HMOX1, HOMER3, HSPA2, HSPA6, HSPB8, IKBKE, IPO13, JAG1, LCN2, LGALS2, LOC100505650, LTB, MAGEA3, MMP9, NIBAN1, NVL, PCDH7, PDZK1IP1,
PERP, PKP2, PRKCQ, RELB, RGS16, S100A8, S100A9, SCGB2A1, SCPEP1, SERPINA1, SERPINF1, SLC27A6, SLC2A3, SPIB, SPP1, ST14, STC1, SUPV3L1, SYNE3, TCEA2, TGFB1, TRAF3IP2, TRD, VTCN1, XIST

Decreased expression (73):
- ABAT (4-aminobutyrate aminotransferase)
- ACAT2 (acetyl-CoA acetyltransferase 2)
- ADO (2-aminoethanethiol dioxygenase)
- AKAP12 (A-kinase anchoring protein 12)
- AKR7A2 (aldo-keto reductase family 7 member A2)
- ALCAM (activated leukocyte cell adhesion molecule)
- ANXA3 (annexin A3)
- ANXA6 (annexin A6)
- ARHGAP29 (Rho GTPase activating protein 29)
- ARL6IP1 (ARL6 interacting reticulophagy regulator 1)
- BEX1 (brain expressed X-linked 1)
- CD81 (CD81 molecule)
- CDH2 (cadherin 2)
- CDK7 (cyclin dependent kinase 7)
- CELF2 (CUGBP Elav-like family member 2)
- CHSY1 (chondroitin sulfate synthase 1)
- CORO1C (coronin 1C)
- COTL1 (coactosin like F-actin binding protein 1)
- CRK (CRK proto-oncogene, adaptor protein)
- CSRP1 (cysteine and glycine rich protein 1)
- CYP3A5 (cytochrome P450 family 3 subfamily A member 5)
- DACH1 (dachshund family transcription factor 1)
- DDX3Y (DEAD-box helicase 3 Y-linked)
- DHCR24 (24-dehydrocholesterol reductase)
- DRAP1 (DR1 associated protein 1)
- EIF1AY (eukaryotic translation initiation factor 1A Y-linked)
- EIF5 (eukaryotic translation initiation factor 5)
- ETV1 (ETS variant transcription factor 1)
- FABP7 (fatty acid binding protein 7)
- FHL1 (four and a half LIM domains 1)
- FOLR1 (folate receptor alpha)
- FSCN1 (fascin actin-bundling protein 1)
- FSTL1 (follistatin like 1)
- GNB1 (G protein subunit beta 1)
- GPX1 (glutathione peroxidase 1)
- GSTP1 (glutathione S-transferase pi 1)
- GSTT1 (glutathione S-transferase theta 1)
- IDI1 (isopentenyl-diphosphate delta isomerase 1)
- IFIT1 (interferon induced protein with tetratricopeptide repeats 1)
- IFITM2 (interferon induced transmembrane protein 2)
- IGFBP4 (insulin like growth factor binding protein 4)
- JPT1 (Jupiter microtubule associated homolog 1)
- KPNB1 (karyopherin subunit beta 1)
- LSM4 (LSM4 homolog, U6 small nuclear RNA and mRNA degradation associated)
- LY6E (lymphocyte antigen 6 family member E)
- MAGED2 (MAGE family member D2)
- MARCKS (myristoylated alanine rich protein kinase C substrate)
- NAA15 (N-alpha-acetyltransferase 15, NatA auxiliary subunit)
- NEFH (neurofilament heavy chain)
- NME4 (NME/NM23 nucleoside diphosphate kinase 4)
- NNMT (nicotinamide N-methyltransferase)
- OPN3 (opsin 3)
- PALLD (palladin, cytoskeletal associated protein)
- PGRMC1 (progesterone receptor membrane component 1)
- PHLDA1 (pleckstrin homology like domain family A member 1)
- PLAGL1 (PLAG1 like zinc finger 1)
- PPP1CA (protein phosphatase 1 catalytic subunit alpha)
- PRDX2 (peroxiredoxin 2)
- PRDX4 (peroxiredoxin 4)
- RAPGEF2 (Rap guanine nucleotide exchange factor 2)
- RCN2 (reticulocalbin 2)
- RER1 (retention in endoplasmic reticulum sorting receptor 1)
- RHOB (ras homolog family member B)
- RPS4Y1 (ribosomal protein S4 Y-linked 1)
- SCD (stearoyl-CoA desaturase)
- SCRN1 (secernin 1)
- SCUBE2 (signal peptide, CUB domain and EGF like domain containing 2)
- SPINT2 (serine peptidase inhibitor, Kunitz type 2)
- TBL1X (transducin beta like 1 X-linked)
- TMEM100 (transmembrane protein 100)
- TUBB (tubulin beta class I)
- VCAN (versican)
- WSB1 (WD repeat and SOCS box containing 1)
